Gene set: GSE152441,GSE152442 6 V 4 FOLIC ACID HUMAN
Species: Homo sapiens
Database: Enrichr library RummaGEO DrugPerturbations 2025
Study: GSE152441, GSE152442
Set type: genes differentially expressed after treatment with a drug or compound
Resource: https://rummageo.com/

Up-regulated or higher (991):
ABCB1, ABCD4, ABHD17B, ABHD3, ABI2, ABI3, ACAD10, ACBD4, ACBD7, ACTA2, ADAMTS14, ADAMTS3, ADAMTS4, ADAT1, ADCY6, ADGRG1, ADIPOR2, AEBP2, AFAP1L2, AFDN, AFF4, AFMID, AHDC1, AKAP6, AKR1B1,
AKR1C3, ALDH1A1, ALDH5A1, ALS2, AMN1, AMOTL1, ANGPT2, ANKRD11, ANKRD18B, ANKRD50, ANXA3, AP3M2, AP4E1, APOL1, APOL4, AQP3, ARFGAP3, ARHGAP18, ARHGAP20, ARHGAP22, ARHGAP5, ARHGAP6, ARHGEF11, ARHGEF12, ARHGEF16,
ARHGEF5, ARID3B, ARMCX3, ARMCX6, ARRDC3, ARRDC4, ARSD, ASAP2, ASCC3, ASH2L, ASMTL, ASNS, ATF3, ATF6, ATF7IP, ATF7IP2, ATP1A3, ATP1B1, ATP2B4, ATP2C1, ATP6V0A1, ATP6V0A2, ATPAF1, ATXN10, AUTS2,
B4GALT6, BACC1, BACE1, BACE2, BAX, BBC3, BCAM, BCAT1, BCL2L1, BCL3, BEGAIN, BEND5, BLMH, BMP2K, BNIP3, BNIP3L, BORCS7, BRD1, BRD2, BTBD3, BTG2, BTG3, BTN1A1, C21orf58, C2orf68,
CA2, CA8, CACHD1, CALCRL, CALN1, CANT1, CARD11, CARMIL1, CARMIL2, CASKIN2, CASP10, CASS4, CAVIN1, CAVIN2, CBFA2T3, CBX1, CBX5, CCDC102A, CCDC14, CCDC34, CCDC69, CCNB1IP1, CCND2, CCND3, CCRL2,
CD164, CD200, CD24, CD34, CD59, CD69, CD7, CD81, CD96, CDC25C, CDC42BPB, CDC42SE2, CDCP1, CDK17, CDK6, CDKN2C, CDPF1, CEMIP2, CENPN, CEP170B, CEP19, CEP70, CEP85L, CERS4, CFAP161,
CFAP70, CFH, CFLAR, CHD4, CHD7, CHFR, CHMP6, CHRM3, CHST11, CHTF8, CIRBP, CLDN23, CLEC9A, CLIC5, CNKSR2, COL23A1, COL27A1, COL6A1, COL6A2, COLEC11, COPS9, CPA4, CPED1, CPLANE1, CRACD,
CRISPLD1, CRKL, CRMP1, CRYBA2, CSF1, CSF2RB, CSRNP2, CSTF2T, CTC1, CTNNA1, CTNND1, CTTNBP2, CTTNBP2NL, CXCL1, CXCL12, CXXC5, CYFIP2, CYLD, CYP1B1, CYP20A1, CYTH1, DAB2, DAB2IP, DAPK1, DCAF5,
DCUN1D3, DDAH2, DDX17, DDX19B, DEMA1, DEPP1, DIRAS2, DLC1, DMTF1, DNAJB2, DNAJC12, DNAJC18, DNAJC21, DNAJC6, DNAJC9, DNMT3B, DOCK8, DOK4, DOK5, DOLPP1, DPY19L2, DRAP1, DSG2, DUSP4, DUSP5,
DUSP6, DYNLT5, DYRK1A, DZIP3, E2F3, E2F7, EAPP, EDA2R, EDIL3, EFNA5, EFNB2, EFNB3, EGFL7, EGLN3, EGR1, EHD2, EIF1B, ELAPOR2, ELL2, ELOVL6, ELOVL7, EMID1, ENGASE, ENOX1, ENPP4,
ENTREP2, EPB41L2, EPB41L5, EPSTI1, ERAP2, ERCC6L2, ERG, ETS2, ETV5, EVA1B, EXOC6, EXOC6B, F2R, F2RL1, F2RL2, FAF2, FAM117A, FAM120AOS, FAM124B, FAM13A, FAM13B, FAM171A2, FAM171B, FAM193B, FAM234A,
FAM241A, FAM91A1, FANCL, FANK1, FARP2, FAT4, FBF1, FBN1, FBXO21, FBXO3, FDXR, FEV, FGF23, FGF6, FKBP9, FLT1, FNIP1, FOXA2, FOXL1, FOXL2, FOXL2NB, FRAS1, FREM1, FRMD4A, FSCN1,
FTH1, FUT8, FYN, FZD8, GABARAPL2, GABPB1, GAD1, GADD45A, GALM, GALNT1, GALNT12, GALNT18, GASK1B, GATA1, GATA2, GBP4, GBP5, GCH1, GCNT4, GCSAML, GDAP1, GDF3, GFI1B, GGH, GIMAP6,
GIMAP7, GINS4, GJA5, GJD3, GLI2, GMNN, GMPR, GNA14, GNAI1, GNAO1, GNGT2, GOLGA8A, GOSR2, GP1BA, GPAT3, GPATCH8, GPR174, GPR85, GPSM1, GRAMD1C, GRAPL, GSE1, GSTCD, GSTM1, GSTM2,
GSTM4, GTF2A1, GUCY1A1, GUCY1B1, H1-10, H2AC6, H2BC12, H2BC21, H2BC4, H2BC5, HACD1, HACD2, HAPLN3, HBD, HDAC3, HDAC4, HDHD3, HECA, HELZ2, HEMK2, HEYL, HGSNAT, HIC1, HIVEP1, HIVEP3,
HLA-DPA1, HLA-DRB1, HLA-E, HLF, HMCES, HMGA1, HMGN3, HMGN5, HMGXB4, HNRNPLL, HOOK3, HOXA5, HOXB2, HOXB3, HOXB4, HOXB5, HOXB6, HOXB8, HOXB9, HPGD, HPSE2, HS3ST3B1, HSF2, HSFX1, HSH2D,
HSP90AA1, HSPA4, HTR1F, HYKK, ICAM2, ICOS, ID1, IER2, IER3, IFI35, IFI44, IFT172, IGF2BP2, IGSF9B, IKZF2, IKZF4, IL33R, IL3RA, IL6ST, ING3, INO80C, INPP4B, IRF7, IRGM, IRX5,
ISYNA1, ITGA2B, ITM2A, ITPR2, ITPRIPL1, IVD, JAK1, JAK3, JAM3, JARID2, JMJD7, JUP, KALRN, KANSL2, KBTBD13, KCNK17, KCNK5, KCTD20, KDM3A, KDM3B, KDM5A, KHDRBS2, KHDRBS3, KIAA0040, KIF13A,
KIF26A, KIF3A, KIF7, KIT, KLHL27, KLHL3, KLHL6, KRT18, KRT8, KSR1, LAPTM4B, LDB2, LDHA, LGALS3BP, LIAT1, LIFR, LIMK2, LIN28B, LIN9, LMNB1, LMO4, LMX1B, LONP1, LOXL1, LPCAT3,
LPIN3, LRATD2, LRBA, LRCH3, LRIG1, LRP11, LRP6, LRRC32, LRRC4, LRRC4B, LRRC8B, LRRN2, LSAMP, LTB, LXN, LYRM9, MACROH2A1, MAFA, MAMDC4, MAN1A1, MAP1LC3B, MAP2K4, MARCHF6, MARCKSL1, MARVELD1,
MAST4, MAT2B, MATK, MB21D2, MBOAT2, MCF2L, MCM10, MCM3AP, MCRIP1, MCTP2, MDFI, MDM2, MED12L, MED28, MEF2C, MEGF6, MEIS2, METAP1, MEX3B, MFHAS1, MGMT, MIB1, MICAL1, MIDEAS, MIER1,
MLF2, MLH3, MLLT3, MLXIP, MMP16, MMRN1, MOAP1, MOCS2, MPP2, MPPED2, MPRIP, MSI2, MSMP, MTHFD2, MTMR9, MTNAP1, MTSS2, MYCN, MYH10, MYLK4, MYO1B, MYO1E, MYOT, NAA40, NBDY,
NBR1, NCOA7, NCR3, NECAP1, NECTIN2, NEDD4, NEFM, NEK9, NES, NFE2, NFKBIA, NFKBIZ, NHERF1, NIPA1, NKAIN2, NKD2, NKX2-3, NKX3-1, NLGN1, NLK, NPPC, NPRL2, NRIP1, NTRK1, NTRK3,
NUDT12, NUP50, NXF1, OAZ2, OBSL1, OCIAD2, OPTN, OSBPL6, P2RY1, PABPC1L, PACS1, PAIP2, PAQR3, PARD3, PARD6B, PARP14, PARP15, PATZ1, PBX3, PCDH9, PCDHB8, PCDHGA10, PCNT, PDGFA, PDGFC,
PDGFD, PDGFRB, PDLIM1, PEAR1, PELI1, PER1, PFKM, PGBD1, PHKA1, PHLDA1, PHLDA3, PHPT1, PICALM, PIEZO2, PIGX, PIK3C2B, PIM2, PIP4K2A, PIP5KL1, PITPNA, PKN3, PLAGL1, PLCH1, PLEKHA5, PLEKHG3,
PLEKHO2, PLK2, PLXNA2, PLXNA4, PLXNB2, PMS2, PNMA2, PNPLA8, POGLUT2, POLDIP3, POLH, PPCDC, PPFIBP1, PPM1D, PPM1F, PPP1R13B, PPP1R16B, PPP1R9B, PPP2CA, PPP6R3, PRDM11, PRDM16, PRDX1, PRKAR2B, PRKCA,
PRKCQ, PRKD2, PRKD3, PRKG1, PRPF38B, PRR29, PRR5L, PRRC2A, PRSS21, PSD3, PSTPIP2, PTBP3, PTEN, PTGER3, PTGS2, PTK2, PTP4A3, PTPN13, PTPN5, PTPRCAP, PYCR1, QKI, RAB15, RAB21, RAB38,
RAB9B, RAI14, RANBP9, RAP1B, RAPGEF2, RAPGEFL1, RASGEF1B, RASGRP3, RASSF8, RBMS2, RBPMS, RC3H2, RCN1, RDX, REEP3, REP15, RFLNB, RFTN1, RHAG, RHEBL1, RHNO1, RHOH, RIC1, RIPK1, RIPK2,
RIPK4, RIPOR2, RND1, RNF144A, RNF170, RNF212, RNF225, ROPN1L, RPL12, RPS23, RPS3A, RRAS2, RRP7A, RSAD2, RTKN, RTN1, RUNX1, RXYLT1, SAMD14, SAMSN1, SARDH, SAV1, SCARF1, SCN9A, SCOC,
SCRIB, SDCBP, SEC24B, SEL1L3, SELENOP, SEMA6C, SEMA7A, SEPTIN11, SEPTIN2, SEPTIN6, SERPINB6, SERPING1, SERPINH1, SERTM2, SESN1, SESN2, SETMAR, SF1, SGPP1, SH2B3, SH3BP4, SH3GL3, SH3PXD2B, SH3RF1, SHANK3,
SHISAL1, SKP1, SLC12A6, SLC12A7, SLC16A7, SLC19A2, SLC25A27, SLC27A2, SLC2A3, SLC35E3, SLC37A1, SLC38A5, SLC40A1, SLC44A2, SLC44A3, SLC46A3, SLC52A3, SLC9A1, SLC9A7, SLTM, SMG6, SMIM19, SMIM24, SMIM29, SMTN,
SNCA, SNX19, SOCS1, SOCS3, SORBS1, SORT1, SPATS2, SPECC1L, SPINT2, SPNS2, SPRED1, SPRY1, SPSB2, SPTAN1, SPTBN1, SREBF1, SRR, SRSF5, SSBP2, SSH1, ST8SIA6, STAB1, STAMBP, STARD13, STAT3,
STAT4, STAT5A, STAT5B, STIM2, STK32B, STK40, STON2, STOX1, STRADB, STXBP5, STXBP6, SUFU, SURF1, SUSD1, SUSD3, SUSD6, SV2A, SVIL, SVIP, SYNJ2BP, SYT12, TAB3, TACR1, TADA2A, TAFA2,
TAGAP, TAL1, TANC1, TAPT1, TAX1BP3, TBC1D8B, TBCEL, TCEAL9, TCF15, TCF7L2, TEAD4, TEC, TEK, TEP1, TESPA1, TET2, TFCP2L1, TFDP2, TFF3, TFPI, THAP6, TIAM1, TIE1, TIGD2, TIMELESS,
TK1, TKFC, TLNRD1, TM4SF1, TM7SF2, TMEM200A, TMEM217, TMEM41B, TMEM51, TMEM86A, TMSB15C, TNF, TNFRSF10D, TNFRSF8, TNFSF10, TNIP1, TNS2, TOB1, TOX, TP53, TP53I3, TP53INP1, TP73, TPGS2, TPMT,
TRA2B, TRAFD1, TRIB1, TRIM10, TRIM15, TRIM22, TRIM32, TRIM5, TRIM58, TRIM68, TSLP, TSPAN12, TSPAN13, TSPAN31, TSPAN7, TSPOAP1, TSPYL1, TSTD2, TTC19, TTC23, TTC28, TTC7B, TTLL12, TUBGCP5, TULP3,
TXNIP, UBE2D2, UNC5B, UNK, USP15, USP25, USP40, USP43, USP45, USP46, USP53, USP6NL, VEGFB, VOPP1, VPS26C, WAC, WBP1L, WDFY3, WDR11, WDR26, WDR86, WFS1, WIPI1, WNK1, WRNIP1,
WSB1, WT1, WWP1, XPNPEP2, YBEY, YBX3, YEATS2, YES1, ZBED8, ZBTB10, ZBTB16, ZC3H10, ZC3H12C, ZC4H2, ZCCHC10, ZCCHC2, ZDHHC17, ZEB1, ZER1, ZFP2, ZFP36L1, ZFPM1, ZIC2, ZIM3, ZKSCAN3,
ZMAT3, ZMIZ1, ZNF117, ZNF136, ZNF175, ZNF232, ZNF234, ZNF304, ZNF311, ZNF395, ZNF429, ZNF439, ZNF440, ZNF445, ZNF462, ZNF488, ZNF493, ZNF496, ZNF512B, ZNF521, ZNF530, ZNF543, ZNF562, ZNF582, ZNF600,
ZNF607, ZNF611, ZNF678, ZNF724, ZNF730, ZNF737, ZNF738, ZNF761, ZNF765, ZNF813, ZNF823, ZNF837, ZNF91, ZNRF1, ZSCAN32, ZSWIM6

Down-regulated or lower (1099):
CD19 TMEM205 RIN3 FCHO1 MSL3B NCOA3 PDE4B SERPINB8 PCGF1 SLCO4C1 ADAMTS7 NBPF8 MGAT5 SNX27 ATXN7L1 SERPINA1 CAMKV ZFP92 TMEM266 EXO5 WDFY1 APBB1IP IL22RA2 RAB44 ACOX2
MTMR14 SOAT1 AKAP13 TSPAN18 ATP6V1F RNASEH1 KANK1 R3HDM2 CLCN5 TMED3 TMEM231 ELF4 GOLGA8M PLD2 NOP16 SLCO3A1 GALNT3 TTC7A FUT7 PDCD11 XK C11orf21 DLL1 KCNN2 ABTB3
MGAM PDHA1 TSPAN14 VIM CXCR2 IGFBP7 PGM1 ATP5MC3 ZNF555 RASSF4 MCMBP ATP2B3 NCS1 NSUN5 TOMM40L AHRR C20orf96 FAH GGT1 AP5Z1 GALP TPM1 ANKRD13B LTBP1 PTGER4
CYP11B1 ARHGEF25 PLP2 SLC7A8 ENTPD6 UNC13B GTF3A TPSAB1 UNC93B1 RTL6 RARG MYRF CD1D S100A11 ARHGAP26 LRRC3 SORD SH3RF3 FMNL1 WFDC1 IL17RE PROCR LAX1 PCBP3 NFAM1
PIK3AP1 CLN3 HYI NAAA HCK BSPRY NAV2 SLC10A3 SRRM5 RASSF1 PDYN TSPAN32 EVI2B EFHD2 ELANE ANPEP TMEM121B ZHX2 ST3GAL1 KIRREL2 RNLS PLOD3 CCDC22 TBPL2 ARHGEF10
NHSL2 PER3 DGKG GATM GLCCI1 ZNF516 PLXNC1 TMEM72 TRIB3 PLXNB1 RBSN LMNA CUL4A S100A3 GPATCH4 NCAPG MICOS10 COLQ SPATA12 SORBS3 SFXN3 BLVRA IDH2 SEMA3G FYCO1
DOCK10 DNASE2 GATA6 LYST SIRPB1 ARHGAP30 MRPL24 LILRB2 MRC2 PREB CLU METRN NSMAF KIF21B BCL2A1 ARMH1 TSKU CACNA2D3 TREML2 STAC PLPPR2 NPDC1 HOMER3 CPVL CAMK2G
PARP3 SCO2 OSBPL1A LHX6 PRKCSH ABCA3 RAB29 FERMT3 CTSS TSPAN2 AIFM1 MAPKAPK2 SIGLEC7 ACY3 RAB3IL1 GALNT6 C13orf46 ENG HNRNPC TBL1X ANXA2 ADAM22 ICOSLG UNC79 PTPRN2
SOBP SMAD7 SLC25A37 PSMB8 MTURN IKZF1 ADGRA2 ACAA2 XYLB SMIM44 DNAJC5B DENND1A C19orf81 SPATC1L SLC26A9 AP4B1 RNASE3 NUDT19 RGS12 ITPKA GAS7 CLEC4G FBXO10 UPB1 COL4A2
CPT1A PYGL FOSL1 PLPP3 RPS6KA4 ARID3A DCSTAMP POU4F1 ADGRE2 B4GALT5 DOK3 TIMP1 BOLA2-SMG1P6 NDST1 PRKCD NHS LGALS3 SIRPD HAGHL ARK2C GPC1 LILRB1 RCC1L SPRY2 HRK
ATP5PB AKNA SLC39A11 CBX7 IL1RN MERTK TNN RPL9 ELOVL3 ZBTB2 MAP4 LRFN3 PILRA RTL8A ATG7 CLEC3B TP53I11 AK2 LSP1 F13A1 GLMN PARD6G DYSF GPR157 PKN1
RFX8 CDR2L SFMBT2 PIK3IP1 AQP8 ARHGAP24 SOWAHC PACC1 DUSP3 UBALD1 GAB2 MINAR1 PDZD7 GMPR2 IGSF10 MKKS BTK CLCF1 NR2F2 RERE P2RX7 SIGLEC5 SOWAHD TNS3 ZNF395
ARHGEF28 COA7 LYZ ARRDC2 RIBC2 SIGLEC6 LGALS9 PRR33 SLC9D1 RGCC IRF8 LTBP4 FGR SLC25A43 CNN2 AKT3 JUN TPBG NEO1 MAN2A2 AFF2 LRRK1 AHNAK CCN3 TP53INP2
FCN1 CTSG SLC35E1 SLC15A3 IFRD2 APH1A RETN PCYT1B ISOC2 ABCB7 SLC25A29 EMC1 APOBEC3B ABHD17C HLA-DOB CIB1 ANKLE1 TMEM229B STX3 MYDGF PIP4K2C FNIP2 PLEKHN1 ASPHD1 NLRP12
SIGLEC15 LY86 TNFRSF1B KCNQ1 ARHGAP25 SEPTIN3 ARHGAP9 APOBEC3A_B RAPGEF1 RASAL3 INSM1 ACD HTATIP2 NXPE3 TGFBRAP1 MATN4 NWD1 RTL8C NOMO3 SLC25A12 HIP1 ABHD8 SMPD4 PLXND1 GSR
PRDX2 LAMA5 ALDH3B1 NUDT16 INPPL1 C2CD2 SLC22A4 ARL11 CAPN2 USP13 DNAJA4 AGTRAP MTMR4 PPP1R27 IL32 TCF7L1 CRACR2B TOX4 MRPL16 EPHB4 COMMD3-BMI1 RAB7B SLC16A5 CUZD1 KREMEN1
ASAH1 IRAK2 SELPLG ZSCAN5A AGPAT3 RCBTB1 KAZALD1 SCMH1 SH3BP5L IRF5 ABCD1 RGS19 ZNF275 DPAGT1 TPST1 GRAMD1B FZD1 EPHB6 PLEKHH1 TYRO3 DHX34 ARRB1 CYP46A1 DLX1 NCOA6
NFKBIB QSOX1 PTPN6 ADAMTSL4 RUSC2 SCML1 DKKL1 FCGR1A LRP3 UBL4A AGAP3 MVB12B PTPRU KCND2 SDHB ADAMTS9 MLC1 EIF4E3 CSF2RA LPXN ALDH4A1 CASP1 SRPX SUN2 NECAB2
ATG3 SATB2 SH3PXD2A GRIN3A EIF5A2 LILRA1 PTCH1 RAB20 TGFA TXNRD2 PTPRJ WAS SORL1 PHACTR3 RSPO2 UACA B4GALNT3 SRCIN1 IGF1R PAX5 UBE2E2 ARHGAP8 TUBGCP3 CDYL2 SLC17A9
MED8 NNT MLKL CCDC74A FLRT1 AMIGO1 CEACAM21 RHOU NEDD4L SYK ARHGAP4 LRMDA CD48 TTF2 CLTCL1 CBR1 TXNDC15 TBXA2R FAM135B MYCBP2 TMEM132B TWIST2 SNTB1 SMIM14 RAD23A
SNRPB USP51 FOS ACOX3 SGK1 TENT5A E2F2 CDON PCOLCE2 CAMTA2 METAP1D BEND3 NEURL1B PITX1 GREB1 FLVCR2 DKC1 RAP1GAP2 NEK3 AQP9 BTBD6 DNAJB5 TIMM44 CCDC9B TMEM52B
GALNT14 ECM1 PTAFR FBXO6 SYNE3 PECAM1 EIF3B COLGALT2 PYCARD TBC1D9 PROK2 NCSTN FOSB ZBTB7B ANKRD27 CAB39L ABHD6 SLC2A9 KCNN4 CYB5R5 SDC4 PTH1R SMARCD3 HYOU1 SLCO1B1
GAK CPNE5 MAST3 TIMP2 SEPTIN10 PLAUR CDKN2A LAMP5 ORAI2 SNUPN SH3BP5 ANKRD44 SF3B6 EFNA3 PTPRG LINGO3 ZFHX3 CALHM2 KCNE3 FNDC10 BRME1 UFC1 EDEM2 MCCC1 MAP3K21
MRPS26 RAB32 GLIPR1 PLEKHA7 CCNA1 DOCK9 IVNS1ABP BEX2 TOP1MT LAMC1 ZFYVE26 DENND1C USP4 YBX1 TMT1B PPFIA3 AGO4 NOD2 DHX35 OPLAH KIAA0930 MGLL NT5DC3 CD300H ALOX5AP
NKG7 MGST3 ARAP3 CAP1 CLCN2 CLSTN1 PDPK1 VIT P2RX5 TFDP1 WWC3 PALM2AKAP2 FIBCD1 UBAC2 LGALS12 NDRG1 RNASE1 PITPNM1 CST7 TBC1D14 TNFRSF19 CD99L2 AGRN MPZ VAMP8
UAP1L1 EPAS1 CD300A CSTA SRRM3 TBC1D2 SEC24D HPS4 SEPSECS COMMD9 MLLT6 GPNMB SLC6A6 KCNAB2 CD300LB SCPEP1 CAMK1 FCER2 CD300LF ANXA6 DTX4 SHANK1 SPNS1 MTX1 NQO1
GLB1 ZNF692 MEF2D WDFY4 SLC25A23 IQCE HAL GLT8D1 ZDHHC2 PPIH TMEM43 SPI1 PITPNC1 SLC28A3 CCDC154 TSNARE1 PAPSS1 FES PLAU TRPM2 RAPGEF3 FERMT1 CCDC136 ALAS1 ZNF343
TMEM79 DZANK1 CXCL16 IQGAP3 POFUT1 P2RY8 FNDC3B CERCAM RIMBP3B VLDLR WNT10B ACSL5 ZNF185 SMAD3 CX3CR1 DCBLD2 FCGR2A GLIPR2 MALSU1 TFR2 C2orf72 LASP1 PCED1A GRAMD4 ST6GALNAC3
PLEC FA2H TRAF3IP3 UBTD1 TMEM185B ARHGEF10L MNDA RPS6KA2 IMPACT M1AP RBM38 AXIN2 MCM6 CCL23 CLEC5A PRAM1 EARS2 L3MBTL1 EGLN1 ADAM15 REL SLCO4A1 GJB2 TMEM273 SGMS2
MX2 DST CUX2 SEMA6B ITGA7 CLEC12A SPON2 HADHA ITGAX CARS2 FPR2 MAP3K10 RNASE2 DUSP2 PRRT4 SNX20 RAB40C USP3 VPS35L SH3BGRL3 SUMF2 KTI12 AOAH PTGS1 SYTL3
MMP2 CNIH3 SULT1A1 ZHX3 BHLHE41 ADA2 APLP2 SLC1A3 DGKD SETD7 ACACB ADCY1 KIF16B TFEB SORCS2 LY75-CD302 FOXF1 NCAM1 RASSF2 FRY NPEPL1 TM9SF4 CHPF KAZN PLTP
CNTNAP4 ZNF593 PIWIL4 IMPA2 RGS14 SIRPA PHGDH CNPY3 GABPB2 ATP6AP1 IGF2R FAM20C NAT8 PCCA NLRP3 MCTP1 DGAT2 UNC5C CD300C TGIF1 SH2D3C PSTPIP1 PRTG DNAJC17 ECHDC2
CHST13 CC2D1A CLEC11A DPH2 FSTL3 CTSA MARCO PWWP2B CD68 STX11 LFNG IL10RA SHOX2 TXNDC2 CCR1 EBF3 ANKRD55 RFT1 ZNF585B CCL2 PCIF1 TFAP2E CSF3R ASB13 NAGPA
ITGA6 MYB BCL2L11 IQSEC2 CD163L1 IRAK1 LRPAP1 GRIK3 EMILIN2 EMP2 AGTPBP1 IL17RA S1PR3 ICAM1 SCN8A TTC12 AP5B1 PPARGC1A NDUFS2 CHI3L1 ASRGL1 RASA3 ADRB2 ARHGAP45 ZEB2
BCL6 NLN IGSF3 SLC22A5 ADCK2 KIF3B ESRRA INSR CD33 TRPM4 MRTO4 MARS2 P2RY2 DAPP1 HCCS EXOSC5 GRK1 SLPI S100A8 REPS2 SHROOM2 PRSS12 NEGR1 JAZF1 HEXA
NXF3 NCF2 F12 ITGA4 ERLIN1 CCNO PLEK OSER1 FDPS JADE2 CD4 MTHFD1L VAV2 PCDHGA5 UTP25 MYO10 GGA2 RCN3 CRACDL CDA MOSPD3 ATP6V0E2 LHX2 ANKRD22 PFKFB3
MFSD6 LPCAT1 PXK MMP1 APMAP BCAT2 ABR TNFRSF14 MTUS1 RCCD1 KCTD15 DHRS9 PALLD MMP8 GPT2 CUTA GLUL GM2A GNPDA1 TWF2 CES1 ABLIM1 GPR34 BARX1 ACSS1
PPARGC1B ZNF8 CDK5RAP1 UBXN11 ATAD3A DUSP16 ZDHHC18 COPA MPP7 MYO1F CORO2A DMXL2 ZNF536 SF3A3 GRIN2D ANKRD35 RASGRP2 NRXN3 FBXL13 SEZ6L2 MAN2B1 EEPD1 MFSD2A MANEAL GALE
TRERF1 COL9A2 IL6R MRPS5 TSC22D3 MILR1 C1orf162 HS1BP3 P4HB SRXN1 ZC3H12D TYROBP SPNS3 CLEC2A ARHGAP27 FUCA1 OLFML2B SLC9A9 GALNT2 PODXL2 LRRC52 APOBR IL10RB RXRA FBXO25
PTPN7 TMEM63C CR1 NR1H2 BMF CORO2B NDRG3 TSPAN33 FAM90A1 THEMIS2 SPINT1 PIGU DIP2C MYBPH EIF2D RAB27A NBPF26 HSPE1 TSHZ3 IQCJ-SCHIP1 TNS1 MCUB IL2RG SPOCK1 APBB2
PPFIBP2 UPP1 TMSB4X TGFB1I1 FCER1G PDE8A HRH2 SLC2A5 LY9 RHOBTB1 ITGA3 APOC2 DPP7 THBD NMNAT2 GOLGA8R SLC38A1 TBC1D4 IRS1 SEMA3C STEAP3 LMO7 PSAT1 SHC3 SLC38A7
MROH6 SLC35C1 PADI2 SRGN MYD88 RAB11FIP5 SDK1 RCSD1 CCDC85C HENMT1 BNC2 GRK3 DEPTOR UBASH3B AOC1 ITGAL VENTX TFAP4 SH3KBP1 ANKRD28 ZNF438 PAPLN ECH1 SNAI3 TMEM38A
NXPH4 PRXL2B SERPINB2 ITGB5 PIMREG WNT6 S100A4 AMER1 SIGLEC10 IQSEC1 C1orf198 EOGT TWSG1 NPAS1 PODXL NT5C3B FAM124A DENND2D SLC37A2 ABCA13 CPM MEFV SHKBP1 OSBPL5 SEMA4A
SAMD10 MAD1L1 FTSJ1 MS4A7 RORB SLFN13 COL6A6 KLF7 HEG1 CCDC28B DYNC1I2 TNFAIP2 RHBDF2 ATP8B4 DNAAF4 PEF1 EEF1AKMT3 ARHGEF40 HAUS7 NUP210 CD93 MYADM SSTR5 TBC1D30
